Gene list: SPP-301
Species: Homo sapiens
Database: Enrichr library LINCS L1000 Chem Pert Consensus Sigs
Set type: genes differentially expressed after treatment with a drug or compound
Resource: https://maayanlab.cloud/sigcom-lincs/#/Download

Up-regulated or higher (245):
CD79A, HAUS3, S100A9, COPS7A, SMAD1, PFKM, ORC5, ADIRF, MCTS1, GGCT, LGALS3BP, PDZK1IP1, IDI1, IFI44L, BACE2, STAM, PRR15L, MX2, MCM6, LY6E, HSPH1, CKAP4, KRT23, INHBB, MCM5,
ZIC1, ACOT7, CCNE2, PLBD1, SP110, NSDHL, RNF6, TPCN1, TUBA4A, RAB13, BID, RAB25, LEF1, S100A4, MAL, S100A2, OAS1, LYPD3, CDKN1A, BST2, EAF2, ID1, SCO2, EBP, TRAPPC3,
TBX3, MX1, CST6, MID1, RPA3, ROBO1, TPSB2, TOX3, MS4A1, KRT13, RRBP1, CXCL11, ACO2, SERPINI1, TPSAB1, GDF15, ACLY, TST, FGFR3, LXN, CXCL13, CEACAM1, CRISP3, CEACAM5, PRDX2,
FCER1A, PPARG, UCHL3, FDPS, TIMM22, MREG, GSTZ1, PLSCR1, CPE, CENPU, QPRT, MRPL57, QPCT, JCHAIN, ETFB, NMI, ASS1, HPRT1, ECM1, CLC, ARNT2, S100P, EFHD2, MICALL2, SUV39H1,
INTS3, MSRA, ERI2, HERC6, SIK1, ZMYM2, MCUB, CDH1, RNF128, CNN3, SRD5A1, DHRS11, RSAD2, ORC4, USP18, MIOS, DRG1, HSD17B12, CYP51A1, SRGN, SLCO4A1, CDC45, CALML3, SLC16A6, CHAC1,
AKR7A2, AGT, NEBL, CDK1, PPIF, VRK1, SESN1, ID3, SLC2A10, BMP7, DGKZ, IFIT3, HMGCS2, RFC3, IFI44, IFI6, PDCD6, MAPKAPK5, RNF167, PAX5, CD36, KAZN, CPB1, FABP1, OAS3,
CRYL1, SCD, RPA2, SLC7A1, OAS2, S100A7, EREG, LSP1, QDPR, PSPH, MMP7, KCNJ16, DBI, PMEL, HIGD1A, MYH10, DCT, DLK1, ISG15, IFIT1, CFB, IFIH1, ELOVL6, JADE2, LTF,
RNASE6, CHGB, IVL, GRK2, SNAP25, SHC1, IL1RN, ALOX5, GLRX2, TMEM97, AOC1, PAICS, CYB5R1, LAP3, APPBP2, RFC2, VPS45, DNAJA3, HNMT, BEX1, CPA3, TRIM29, UTP14A, VCAM1, HAT1,
E2F2, MLPH, LRRC17, FXYD3, KRT81, PRSS3, STYXL1, GGH, CYP2J2, DNAAF5, DUOX2, GATA2, BLVRB, HES1, POU2AF1, TIAM1, HMGCS1, RRS1, CSTA, MSMO1, CD40, UBE2L6, SQLE, CHI3L2, ABCC3,
MPC2, CRNN, CDC6, SOX9, GINS2, CEACAM6, IRF7, KCTD5, CXCL10, SPINK1, CRCT1, CXCL14, NME1, IFI35, LAPTM4B, DNAJC12, PPP1R3C, OGDH, TRIM24, PVALB

Down-regulated or lower (247):
ACAA1, ACKR3, ACTB, ADA, ADAMTS1, ADAMTS5, ADGRE5, ADM, ADRB2, AGTPBP1, AHNAK, AIDA, AK5, AKAP12, AKR1C2, ALCAM, ALDH1A1, ALDH1A3, ANKRD10, AOPEP, AOX1, ARHGEF10, ARPP19, ASRGL1, ATP2B4,
AXL, BNIP3L, BPIFA1, BTG1, C4BPA, CALHM2, CAPN2, CASP2, CAV1, CAV2, CAVIN3, CCDC92, CCL4, CCN1, CCN2, CCNA1, CD55, CD93, CES1, CITED2, CLDN8, CLDND1, CLEC11A, CMTM6, COXFA4L2,
CRIP1, CSGALNACT1, CSNK1E, CST3, CTSB, CX3CR1, CXCL2, CYB5R2, CYP1A2, CYP26A1, DBN1, DIXDC1, DMD, DNAJB2, DNAJB4, DNM1, DNTT, DRAM1, DYNLT3, EGR1, EGR2, EGR3, ELL2, ENO2, EPCAM,
ERBB4, F13A1, F2R, FBN2, FBXL14, FGFR1, FHL1, FKBP1B, FMOD, FN1, GAB2, GABARAPL1, GALNT6, GAS1, GDE1, GLUL, GNAI1, GNG10, GNPTAB, GOLGA8A, GOLGA8H, GRAMD2B, GREM1, GZMA, HBB,
HLA-B, HMOX1, HNRNPL, HOXA11, HOXA5, HOXC10, HOXC6, HSD11B1, HSPA1A, IGF1R, IL6, IMPA2, INHBA, IRS2, ISL1, ISLR, ITGA5, ITGB1BP1, KCNJ2, KCTD9, KDM3A, KDSR, KIF20A, KLF2, KLF6,
KLF9, KRAS, LBH, LMCD1, LOX, LOXL2, LRP10, LSM5, LTBP2, LZTFL1, MAGEA3, MAGEA6, MAPKAPK2, MAPRE2, MEX3C, MFAP2, MFAP5, MME, MMP1, MMP12, MMP13, MMP9, MSANTD2, MSX1, MT1E,
MTUS1, MXRA7, MYL9, MYO1B, MYRF, NDRG1, NFIL3, NHERF1, NOTCH2NLA, NPIPB3, NR2F2, NR4A2, OLFML2A, OPHN1, OSR2, OXTR, P2RY14, PCSK5, PDLIM2, PIK3C2B, PLEKHA1, PNRC1, POSTN, PPFIBP1, PRF1,
PRKCQ, PRPH, PRR11, PTCH1, PTGIS, PTGS2, PTHLH, PTPRG, PXDN, RAB3B, RALGDS, RBP1, RCAN1, RECK, RELN, RHOB, RIPOR2, RRAS2, RUFY3, SCAMP1, SCD5, SCRG1, SELENOP, SERPINA1, SERPINF1,
SETBP1, SFTPA2, SFTPB, SFTPC, SH3BP5, SIX2, SLC16A1, SLC25A37, SLC2A3, SLC75A1, SLIT2, SMYD2, SORBS3, SOX17, SOX4, SPOCK1, STK17B, STOM, SULF1, TAGLN, TBL1XR1, TFPI, TGFBR3, THBS1, THBS2,
TMEM204, TMEM47, TMSB15A, TNF, TNFAIP8, TNNC1, TOX, TPM2, TWSG1, TXNRD1, UGT2B28, VDAC1, WDTC1, WWC2, XPO7, YBX3, YPEL1, YWHAE, ZFP36, ZMAT3, ZNF160, ZNF721
